STK066844
Homo sapiens, Harmonizome dataset DeepCoverMOA Drug Mechanisms of Action

Link: https://pubchem.ncbi.nlm.nih.gov/compound/2832019
Set type: drug perturbation
Association: gene-small molecule associations by differential expression of gene following small molecule perturbation
Measurement: protein expression by mass spectrometry

High expression (100):
- IGFBP6 (insulin like growth factor binding protein 6)
- TIMP2 (TIMP metallopeptidase inhibitor 2)
- CPA4 (carboxypeptidase A4)
- SERPINE1 (serpin family E member 1)
- TNFRSF21 (TNF receptor superfamily member 21)
- TINAGL1 (tubulointerstitial nephritis antigen like 1)
- JUN (Jun proto-oncogene, AP-1 transcription factor subunit)
- GINM1 (glycosylated integral membrane protein 1)
- STC2 (stanniocalcin 2)
- NRP1 (neuropilin 1)
- ZNF263 (zinc finger protein 263)
- SEMA7A (semaphorin 7A (JohnMiltonHagen blood group))
- RAP1B (RAP1B, member of RAS oncogene family)
- MFGE8 (milk fat globule EGF and factor V/VIII domain containing)
- PLEKHG6 (pleckstrin homology and RhoGEF domain containing G6)
- TIMP1 (TIMP metallopeptidase inhibitor 1)
- ANKRD26 (ankyrin repeat domain 26)
- UXS1 (UDP-glucuronate decarboxylase 1)
- SLFN5 (schlafen family member 5)
- SGMS2 (sphingomyelin synthase 2)
- LAPTM4A (lysosomal protein transmembrane 4 alpha)
- NIBAN1 (niban apoptosis regulator 1)
- SERPINB8 (serpin family B member 8)
- CLSTN1 (calsyntenin 1)
- YBX3 (Y-box binding protein 3)
- UPP1 (uridine phosphorylase 1)
- LATS2 (large tumor suppressor kinase 2)
- ITM2B (integral membrane protein 2B)
- ZSCAN32 (zinc finger and SCAN domain containing 32)
- IER2 (immediate early response 2)
- VCAN (versican)
- CYP4F11 (cytochrome P450 family 4 subfamily F member 11)
- H1-0 (H1.0 linker histone)
- PLAU (plasminogen activator, urokinase)
- LRP11 (LDL receptor related protein 11)
- LYSMD3 (LysM domain containing 3)
- MED30 (mediator complex subunit 30)
- FTH1 (ferritin heavy chain 1)
- ZNF511 (zinc finger protein 511)
- APP (amyloid beta precursor protein)
- RNF223 (ring finger protein 223)
- SLC38A2 (solute carrier family 38 member 2)
- LAMC2 (laminin subunit gamma 2)
- TUBAL3 (tubulin alpha like 3)
- OTC (ornithine transcarbamylase)
- TCP11L1 (t-complex 11 like 1)
- ANKLE1 (ankyrin repeat and LEM domain containing 1)
- UNC5B (unc-5 netrin receptor B)
- HS6ST1 (heparan sulfate 6-O-sulfotransferase 1)
- MGAT5 (alpha-1,6-mannosylglycoprotein 6-beta-N-acetylglucosaminyltransferase)
- BCAR3 (BCAR3 adaptor protein, NSP family member)
- SC5D (sterol-C5-desaturase)
- SAXO6 (stabilizer of axonemal microtubules 6)
- MAGEA2 (MAGE family member A2)
- GALNT6 (polypeptide N-acetylgalactosaminyltransferase 6)
- LAMB3 (laminin subunit beta 3)
- EREG (epiregulin)
- SCD (stearoyl-CoA desaturase)
- APOB (apolipoprotein B)
- DDX3Y (DEAD-box helicase 3 Y-linked)
- TMEM97 (transmembrane protein 97)
- MGAT4B (alpha-1,3-mannosyl-glycoprotein 4-beta-N-acetylglucosaminyltransferase B)
- DNM1L (dynamin 1L)
- IFRD1 (interferon related developmental regulator 1)
- CST3 (cystatin C)
- TNFRSF12A (TNF receptor superfamily member 12A)
- CLU (clusterin)
- ITGA6 (integrin subunit alpha 6)
- SPINT2 (serine peptidase inhibitor, Kunitz type 2)
- ABCC3 (ATP binding cassette subfamily C member 3)
- ZFP36 (ZFP36 zinc finger CCCH-type)
- FAM110A (family with sequence similarity 110 member A)
- F3 (coagulation factor III, tissue factor)
- TMEM59 (transmembrane protein 59)
- COL12A1 (collagen type XII alpha 1 chain)
- GAS6 (growth arrest specific 6)
- ST6GAL1 (ST6 beta-galactoside alpha-2,6-sialyltransferase 1)
- FTL (ferritin light chain)
- PAH (phenylalanine hydroxylase)
- KLK6 (kallikrein related peptidase 6)
- B3GNT2 (UDP-GlcNAc:betaGal beta-1,3-N-acetylglucosaminyltransferase 2)
- CACNB3 (calcium voltage-gated channel auxiliary subunit beta 3)
- PCSK9 (proprotein convertase subtilisin/kexin type 9)
- ADGRV1 (adhesion G protein-coupled receptor V1)
- HMGCR (3-hydroxy-3-methylglutaryl-CoA reductase)
- MSMO1 (methylsterol monooxygenase 1)
- PCDH1 (protocadherin 1)
- HAS3 (hyaluronan synthase 3)
- F2RL1 (F2R like trypsin receptor 1)
- VSIR (V-set immunoregulatory receptor)
- LOXL2 (lysyl oxidase like 2)
- MAP1LC3B2 (microtubule associated protein 1 light chain 3 beta 2)
- MEGF8 (multiple EGF like domains 8)
- EFNB2 (ephrin B2)
- KSR2 (kinase suppressor of ras 2)
- HRH1 (histamine receptor H1)
- IGFBP3 (insulin like growth factor binding protein 3)
- HS3ST1 (heparan sulfate-glucosamine 3-sulfotransferase 1)
- IQCJ-SCHIP1 (IQCJ-SCHIP1 readthrough)
- APLP2 (amyloid beta precursor like protein 2)

Low expression (100):
SDF4, GLG1, E2F8, EPHA4, NUCB1, SDC1, TPST2, CACNA1E, GOLIM4, SERPINC1, TPST1, DSE, MAN1A1, LRP6, DNAH5, GLT8D1, CHST3, TM9SF2, ARID5B, SLC61A1, JPT1, CYP24A1, ABRACL, APBB1, ARHGEF35,
ZC3HAV1, HPD, ZKSCAN2, NEU1, ZHX3, COQ4, LRRC46, BMP8A, IGFN1, GOLM1, SELENOT, RBX1, FAT2, MED22, TGOLN2, TMED4, GLRX, POLE4, LGMN, PTPRB, EXPH5, SORT1, PPT2, BRWD3, GATA6,
ZBED8L, TRIAP1, GABARAPL1, FAM3C, CCDC85B, NOLC1, STK36, ATG10, PISD, SOX13, MICOS10, ZNF557, MTFP1, AOC1, CTSZ, NAT9, TRMT2B, B4GALT2, ZNF282, GOLM2, HOXB9, MANEA, RABEP2, TANC2, NTHL1,
NAGA, CLN5, BPNT2, ZNF136, HSD17B10, PUM2, CERS4, BCL2L12, SLC2A4RG, THAP9, ZNF77, GTF2IRD1, PET100, GSKIP, DNAJC30, ZNF692, ZDHHC17, STARD3NL, GALNT11, MT-CO1, H2AC18, TIMCC, PWWP3A, DNM1, ATP23
